Gene list: CPC005 A549 6H-metergoline-10.0
Species: Homo sapiens
Database: Enrichr library LINCS L1000 Chem Pert
Set type: genes differentially expressed after treatment with a drug or compound
Resource: https://clue.io/

Up-regulated or higher (47):
- ARID1A (AT-rich interaction domain 1A)
- GLP2R (glucagon like peptide 2 receptor)
- BMP3 (bone morphogenetic protein 3)
- CGA (glycoprotein hormones, alpha polypeptide)
- DCAF8 (DDB1 and CUL4 associated factor 8)
- HESX1 (HESX homeobox 1)
- ABCF2 (ATP binding cassette subfamily F member 2)
- ZXDB (zinc finger X-linked duplicated B)
- IMPG1 (interphotoreceptor matrix proteoglycan 1)
- ATAD2 (ATPase family AAA domain containing 2)
- CLEC16A (C-type lectin domain containing 16A)
- MARS1 (methionyl-tRNA synthetase 1)
- CIB2 (calcium and integrin binding family member 2)
- APBB2 (amyloid beta precursor protein binding family B member 2)
- CD55 (CD55 molecule (Cromer blood group))
- ADAM20 (ADAM metallopeptidase domain 20)
- PPP1R17 (protein phosphatase 1 regulatory subunit 17)
- HNRNPA3 (heterogeneous nuclear ribonucleoprotein A3)
- ZWINT (ZW10 interacting kinetochore protein)
- KCNK10 (potassium two pore domain channel subfamily K member 10)
- BTF3P11 (basic transcription factor 3 pseudogene 11)
- EPB41L1 (erythrocyte membrane protein band 4.1 like 1)
- ASMT (acetylserotonin O-methyltransferase)
- DSTNP2 (DSTN pseudogene 2)
- BUB1 (BUB1 mitotic checkpoint serine/threonine kinase)
- BIRC3 (baculoviral IAP repeat containing 3)
- ZNF329 (zinc finger protein 329)
- PUM2 (pumilio RNA binding family member 2)
- LSM14A (LSM14A mRNA processing body assembly factor)
- NRF1 (nuclear respiratory factor 1)
- GUCY1B1 (guanylate cyclase 1 soluble subunit beta 1)
- NPHS2 (NPHS2 stomatin family member, podocin)
- KRTAP9-9 (keratin associated protein 9-9)
- ANK2 (ankyrin 2)
- ARHGAP26 (Rho GTPase activating protein 26)
- ANKMY1 (ankyrin repeat and MYND domain containing 1)
- EIF3B (eukaryotic translation initiation factor 3 subunit B)
- NPHS1 (NPHS1 adhesion molecule, nephrin)
- CLDN5 (claudin 5)
- AZGP1 (alpha-2-glycoprotein 1, zinc-binding)
- DDX27 (DEAD-box helicase 27)
- NFIL3 (nuclear factor, interleukin 3 regulated)
- EP400 (E1A binding protein p400)
- FAM50A (family with sequence similarity 50 member A)
- LILRB3 (leukocyte immunoglobulin like receptor B3)
- BMP7 (bone morphogenetic protein 7)
- IFNA2 (interferon alpha 2)

Down-regulated or lower (41):
AARS1, ADA2, ADNP2, AK2, AQP1, ARMH3, ASPM, ATP5PF, AURKA, BHLHE40, BID, CAPG, CAPZA2, CCL18, CCL5, CD320, CD44, CDKN2A, CHD7, CLCN3, CLN5, CRTAP, EHMT1, ENDOU, ENSA,
FKBP4, HOXA10, HSPA1A, HTR5A, IFNGR1, IGFBP1, IGFBP2, KLHL9, KRIT1, OTOF, TAFAZZIN, TERF2IP, TGFBR2, UBR7, UFM1, UGCG
